Organism: Homo sapiens
Source: Harmonizome dataset Tahoe Therapeutics Tahoe 100M Perturbation Atlas
Set type: drug perturbation
Association: gene-drug perturbation associations by differential expression of gene following drug perturbation
Measurement: gene expression by RNA-seq

Increased expression (100):
- HSP90AA1 (heat shock protein 90 alpha family class A member 1)
- PLOD2 (procollagen-lysine,2-oxoglutarate 5-dioxygenase 2)
- SERPINE1 (serpin family E member 1)
- FTL (ferritin light chain)
- TXNRD1 (thioredoxin reductase 1)
- HSP90AB1 (heat shock protein 90 alpha family class B member 1)
- GAPDH (glyceraldehyde-3-phosphate dehydrogenase)
- HSP90B1 (heat shock protein 90 beta family member 1)
- B2M (beta-2-microglobulin)
- DEK (DEK proto-oncogene)
- PABPC1 (poly(A) binding protein cytoplasmic 1)
- SET (SET nuclear proto-oncogene)
- CENPF (centromere protein F)
- YBX1 (Y-box binding protein 1)
- TPM3 (tropomyosin 3)
- LDHA (lactate dehydrogenase A)
- UGCG (UDP-glucose ceramide glucosyltransferase)
- FTH1 (ferritin heavy chain 1)
- HSPD1 (heat shock protein family D (Hsp60) member 1)
- PDIA3 (protein disulfide isomerase family A member 3)
- EIF4G2 (eukaryotic translation initiation factor 4 gamma 2)
- UBA6 (ubiquitin like modifier activating enzyme 6)
- TOP2A (DNA topoisomerase II alpha)
- TPX2 (TPX2 microtubule nucleation factor)
- PPME1 (protein phosphatase methylesterase 1)
- NPM1 (nucleophosmin 1)
- GOLGA4 (golgin A4)
- CANX (calnexin)
- PKM (pyruvate kinase M1/2)
- MAP1B (microtubule associated protein 1B)
- PRKDC (protein kinase, DNA-activated, catalytic subunit)
- CCT5 (chaperonin containing TCP1 subunit 5)
- HSPH1 (heat shock protein family H (Hsp110) member 1)
- MYH9 (myosin heavy chain 9)
- LIMA1 (LIM domain and actin binding 1)
- LOC102724023 (glutamine amidotransferase class 1 domain containing 3B)
- FOSL1 (FOS like 1, AP-1 transcription factor subunit)
- EIF4G1 (eukaryotic translation initiation factor 4 gamma 1)
- GLS2 (glutaminase 2)
- YWHAZ (tyrosine 3-monooxygenase/tryptophan 5-monooxygenase activation protein zeta)
- GOLGB1 (golgin B1)
- HMGN2 (high mobility group nucleosomal binding domain 2)
- TPD52 (tumor protein D52)
- ANXA1 (annexin A1)
- CALR (calreticulin)
- MARCKS (myristoylated alanine rich protein kinase C substrate)
- NQO1 (NAD(P)H quinone dehydrogenase 1)
- KTN1 (kinectin 1)
- PLK2 (polo like kinase 2)
- UACA (uveal autoantigen with coiled-coil domains and ankyrin repeats)
- POTEF (POTE ankyrin domain family member F)
- MBNL2 (muscleblind like splicing regulator 2)
- SRRM2 (serine/arginine repetitive matrix 2)
- ETS1 (ETS proto-oncogene 1, transcription factor)
- DNAJA1 (DnaJ heat shock protein family (Hsp40) member A1)
- TMBIM6 (transmembrane BAX inhibitor motif containing 6)
- DIAPH3 (diaphanous related formin 3)
- PPP1R15A (protein phosphatase 1 regulatory subunit 15A)
- GBE1 (1,4-alpha-glucan branching enzyme 1)
- MKI67 (marker of proliferation Ki-67)
- KRT8 (keratin 8)
- ENO1 (enolase 1)
- MSN (moesin)
- FAM120A (family with sequence similarity 120 member A)
- JUN (Jun proto-oncogene, AP-1 transcription factor subunit)
- ADAM9 (ADAM metallopeptidase domain 9)
- NUCKS1 (nuclear casein kinase and cyclin dependent kinase substrate 1)
- RPS6 (ribosomal protein S6)
- CKAP5 (cytoskeleton associated protein 5)
- BBX (BBX high mobility group box domain containing)
- CD44 (CD44 molecule (IN blood group))
- CALM1 (calmodulin 1)
- SMC4 (structural maintenance of chromosomes 4)
- KRT7 (keratin 7)
- PRRC2C (proline rich coiled-coil 2C)
- TIPARP (TCDD inducible poly(ADP-ribose) polymerase)
- PTBP3 (polypyrimidine tract binding protein 3)
- SMAD3 (SMAD family member 3)
- PAPOLA (poly(A) polymerase alpha)
- SMC1A (structural maintenance of chromosomes 1A)
- TEAD1 (TEA domain transcription factor 1)
- PSMD2 (proteasome 26S subunit ubiquitin receptor, non-ATPase 2)
- HMGB2 (high mobility group box 2)
- ASAP1 (ArfGAP with SH3 domain, ankyrin repeat and PH domain 1)
- SERBP1 (SERPINE1 mRNA binding protein 1)
- ANKRD33B (ankyrin repeat domain 33B)
- KRT18 (keratin 18)
- SON (SON DNA and RNA binding protein)
- FXR1 (FMR1 autosomal homolog 1)
- PFN1 (profilin 1)
- ZFP36L1 (ZFP36 like 1 zinc finger CCCH-type)
- FAM107B (family with sequence similarity 107 member B)
- EZR (ezrin)
- NEDD4L (NEDD4 like E3 ubiquitin protein ligase)
- HNRNPA1 (heterogeneous nuclear ribonucleoprotein A1)
- DPM1 (dolichyl-phosphate mannosyltransferase subunit 1, catalytic)
- SUPT16H (SPT16 homolog, facilitates chromatin remodeling subunit)
- SYNE2 (spectrin repeat containing nuclear envelope protein 2)
- ANO6 (anoctamin 6)
- ZNF292 (zinc finger protein 292)

Decreased expression (100):
FN1, NALF1, ABI3BP, PHACTR1, TPT1, EXT1, GLIS3, RPL35A, NDRG1, SDK1, GNB1, HLA-B, SMURF2, SIPA1L3, CAVIN1, COL5A1, INTS6, FARP1, RBMS3, WNT5B, MT2A, LPP, IGFBP5, SEMA5A, WSB1,
CCBE1, HLA-C, ADAMTS6, MT1X, HSPA5, COL7A1, CAST, FRMD4A, PTPRF, THSD4, RALY, AGAP1, PALM2AKAP2, RABGEF1, BRIP1, STARD13, OSMR, CTSD, CBFA2T2, TM4SF1, ZNF804A, AHNAK, VCL, TNS3, PODXL,
ASXL1, TMSB10, ADARB1, ERGIC1, LRMDA, RPS24, PPP1R10, NABP1, MAML2, ABL2, AEBP2, GNAS, PRELID2, MGLL, CSTF3, ITGB3, MARCHF6, RPS29, RAI14, IGFBP3, CASK, E2F3, RPL27A, ITGA3, IMMP2L,
FLNB, EFCAB13, SNX14, TBCA, RAD51B, N4BP2L2, POSTN, RSU1, SPOCK1, CTSL, SLC22A3, DNAH11, STK4, RPL38, MROH1, IGF1R, GTF2IRD1, NT5E, KHDRBS1, NSD2, RAP1B, MAPK8, LAMP1, F3, VIM

Gene list: MK-3903_J82
MK-3903 perturbation in J82 cell line (Tahoe Therapeutics)
